Set: AC-14-JQ68_10uM
Species: Homo sapiens
Database: Harmonizome dataset NIBR DRUG-seq U2OS MoA Box Gene Expression Profiles
Description: Dose=10uM, 7-(4-Carbamimidoyl-benzoylamino)-3-(3-methyl-butyrylamino)-heptanoic acid (GPI 562) (Novartis, 9908440)
Link: https://pubchem.ncbi.nlm.nih.gov/compound/9908440
Set type: drug perturbation
Association: gene-drug perturbation associations by differential expression of gene following drug perturbation
Measurement: gene expression by RNA-seq

Increased expression (13):
GAPDH, MYL2, PPIH, MYL9, RRP9, RPS28, RPS18, OAZ1, TKTL1, SEC61A1, NUDT1, TMSB10, MYL6

Decreased expression (6):
SLC39A10, TMEM9B, GCAT, IL13RA1, UBE2O, ZMAT2
